# Hmgb adenocarcinoma interactome primary tumor, PMC6895793 (Table3)

Organism: Homo sapiens
Source: Enrichr library Table Mining of CRISPR Studies
Set type: hits from tables of published CRISPR screens

Genes (17):
GOLM1, HNRNPU, MAP1B, MAPKAPK5, MIEN1, MT2A, PSMA7, PTPN2, RASAL2, RSF1, SRSF3, TAF3, TGM3, UBC, WNK4, YY1, ZNF428

Study: PMC6895793
